Organism: Homo sapiens
Source: Enrichr library LINCS L1000 Chem Pert
Set type: genes differentially expressed after treatment with a drug or compound
Resource: https://clue.io/

Up-regulated or higher (39):
- CA3 (carbonic anhydrase 3)
- CPD (carboxypeptidase D)
- BCL7C (BAF chromatin remodeling complex subunit BCL7C)
- SOS2 (SOS Ras/Rho guanine nucleotide exchange factor 2)
- TCP11L1 (t-complex 11 like 1)
- CD4 (CD4 molecule)
- IL17RC (interleukin 17 receptor C)
- RELB (RELB proto-oncogene, NF-kB subunit)
- IGF2BP2 (insulin like growth factor 2 mRNA binding protein 2)
- NFIB (nuclear factor I B)
- ACTL7A (actin like 7A)
- DCAF11 (DDB1 and CUL4 associated factor 11)
- MISP (mitotic spindle positioning)
- DNAH3 (dynein axonemal heavy chain 3)
- EIF3A (eukaryotic translation initiation factor 3 subunit A)
- PLCE1 (phospholipase C epsilon 1)
- SNCA (synuclein alpha)
- KDM4A (lysine demethylase 4A)
- DYNC1LI2 (dynein cytoplasmic 1 light intermediate chain 2)
- EHD2 (EH domain containing 2)
- AK2 (adenylate kinase 2)
- GRM4 (glutamate metabotropic receptor 4)
- ITGBL1 (integrin subunit beta like 1)
- KHSRP (KH-type splicing regulatory protein)
- AMDHD2 (amidohydrolase domain containing 2)
- NPRL3 (NPR3 like, GATOR1 complex subunit)
- DECR2 (2,4-dienoyl-CoA reductase 2)
- EI24 (EI24 autophagy associated transmembrane protein)
- VPS26C (VPS26 endosomal protein sorting factor C)
- NOS3 (nitric oxide synthase 3)
- FUS (FUS DNA/RNA binding protein)
- PPP2R3C (protein phosphatase 2 regulatory subunit B''gamma)
- CEP76 (centrosomal protein 76)
- MAPKAPK2 (MAPK activated protein kinase 2)
- ADH5 (alcohol dehydrogenase 5 (class III), chi polypeptide)
- CCND2 (cyclin D2)
- RTN3 (reticulon 3)
- FASTKD5 (FASTK mitochondrial RNA regulator 5)
- RECK (reversion inducing cysteine rich protein with kazal motifs)

Down-regulated or lower (47):
ADAM17, ADSS2, AKT1, AP1M2, APOC4, ARHGAP25, ARID3B, ARMC9, ASAP3, BATF, BRCA2, BRD4, BTBD3, CACNB1, CAPZA2, CCDC81, CCHCR1, CD7, CD86, CDADC1, CDH4, CDKN2D, CHD7, CILP, CPNE6,
DNAI2, DSG2, DSN1, EED, EIF4E2, ESRRA, FAM215A, GABRG2, GFI1B, IKBKE, KIFBP, LSR, MAPKAPK5, MTERF3, OXCT1, P4HTM, RFNG, SH3BP5, STAT5B, TCERG1, TRIM2, YJU2

Set: CPC014 PC3 24H-1391-0741-10.0
